Organism: Homo sapiens
Source: Enrichr library Sciplex Drug Perturbation Signatures 2025
Set type: genes differentially expressed after treatment with a drug or compound
Resource: https://jaspar.elixir.no/

Up-regulated or higher (499):
ABCB8, ABL2, ACACA, ACSM3, ACTG1, ACTN1, ACTR10, ACTR3, ADAM17, ADAMTS3, ADGRL1, ADGRV1, ADH5, AFG2A, AGAP3, AGO1, AIG1, ALDH1A2, ALG5, ANAPC5, ANK1, ANK3, ANKRD17, ANKRD54, ANKS6,
ARB2A, ARFIP1, ARHGAP6, ARL15, ARPP19, ASCC1, ASH1L, ATAD2, ATF6, ATF7IP2, ATL2, ATP1A4, ATP2A3, ATRX, AZIN1, BACH2, BBLN, BCAT1, BCL2L13, BPTF, BRD1, BRIP1, BRIX1, BTBD2, CAMKMT,
CAND1, CAPZA1, CARNMT1, CARS1, CCDC18, CCDC91, CCM2, CCNB1IP1, CCT3, CCT5, CDC27, CDH12, CDKAL1, CELF1, CENPP, CEP57, CERS6, CFAP161, CFLAR, CGGBP1, CHD6, CHD7, CLASP2, CLNS1A, CMC2,
CMIP, CMSS1, CNIH3, CNKSR3, CNPY2, COPB2, COQ4, CPEB3, CPED1, CPPED1, CREB5, CSDE1, CSNK2A2, CTTN, CUL3, CWC27, CYBA, DARS1, DBF4, DCAF17, DCBLD2, DCP2, DDB1, DDI2, DDX10,
DDX18, DDX24, DENND1A, DIAPH1, DIAPH3, DIP2A, DLGAP5, DMD, DMXL2, DNAAF5, DNAJC1, DTNBP1, DYNC2I1, DYRK1A, E2F3, EDC3, EEF1D, EEF2K, EFL1, EFTUD2, EGFL7, EGLN1, ELAVL1, ELF2, ELK4,
ELOF1, ELOVL5, ELOVL6, ELP4, ENOSF1, EPB41, EPHB4, ESRRB, ETV5, EVL, EXO1, EXOC6, EXPH5, EZR, FAM120A, FAM193B, FANCA, FANCL, FARS2, FASTKD1, FBXL13, FBXO34, FDFT1, FDPS, FERMT3,
FHIT, FLNC, FLOT1, FOXJ3, FOXP1, FXYD5, FYCO1, G2E3, GALK2, GATAD2A, GATAD2B, GDA, GLE1, GMPR, GNB1, GNPTAB, GOLGA2, GOLIM4, GOLPH3L, GPAT3, GSE1, GSR, GTF2F2, GTF2IRD1, GYPC,
H2AC6, HBE1, HDAC1, HEATR1, HECTD1, HERC2, HM13, HMGCR, HMGCS1, HNRNPM, HNRNPUL1, HS3ST3A1, IARS1, ICMT, IDE, IFITM3, IGF1R, INO80, INTS1, IP6K2, IPPK, ITGB3BP, KCNMB3, KCNQ5, KDM2A,
KIAA0513, KIF13A, KIF2A, KIFC3, KMT2E, LATS1, LCOR, LCORL, LDHA, LETM1, LETMD1, LIN9, LMTK2, LPIN1, LRBA, LRRC41, LSR, LTBP1, LYSMD3, MAD1L1, MALRD1, MAML2, MAP2K5, MAP3K2, MAP4K3,
MARK2, MAST4, MBNL1, MBTD1, MCM10, MCPH1, MCU, MDN1, MECOM, MED24, MED27, MEIOB, MICU1, MKRN1, MLLT10, MMS19, MND1, MPG, MPZ, MRPS27, MRRF, MRTFA, MSI2, MSR1, MTHFR,
MTO1, MTOR, MYH10, MYO19, N4BP2L2, NAA15, NCAM2, NCAPD3, NCAPG2, NEBL, NEMF, NFATC2, NIBAN1, NIPA1, NLK, NLRP1, NMU, NOL10, NOM1, NPLOC4, NRF1, NSUN4, NSUN6, NUCKS1, NUDT4,
NUP35, NUP54, NUP98, OGA, OGFOD1, OLA1, OXSR1, P2RX1, PACS1, PARD3, PARD3B, PARP4, PCDH9, PDCD4, PDCD6IP, PDHA1, PDS5A, PFKFB3, PHF19, PHF20, PHF21A, PHKB, PIGL, PIP4K2A, PKN2,
PLCL1, PML, PNPT1, POLA1, POLK, POM121, PPARGC1B, PPHLN1, PPIL2, PPIP5K1, PPM1B, PPM1G, PPP1R9B, PPP2R2A, PPP4R3A, PRELID2, PRICKLE3, PRKAR1B, PRKDC, PRPF8, PRSS21, PTBP3, PTH2R, PTK2, PTPN1,
PTTG1IP, PUM1, PUS7, PWWP2A, QSER1, RAB10, RAB27A, RAB7A, RAD51B, RALA, RALGAPA1, RAP1B, RBBP7, RBFOX2, RBM26, RBM33, RBM41, RBM5, RCOR1, RERE, RFX7, RHOBTB3, RNF121, RNF149, RNF19A,
RNF216, RNF24, RORA, RPL19, RPL23A, RPL32, RPLP1, RPS15, RPS6KA3, RRP7A, RSF1, RSPRY1, RSRC1, SAMD4A, SCFD2, SEC62, SERP1, SERPINB9, SETX, SF3B1, SFI1, SIL1, SIPA1L1, SKA2, SKP1,
SLC12A6, SLC20A2, SLC25A17, SLC25A37, SLC31A1, SLC35E1, SLC35F2, SLC39A11, SLC3A2, SLC6A4, SLCO2B1, SMAD3, SMARCC2, SMG1, SMG7, SMPD4, SMURF2, SND1, SPC25, SQLE, SQSTM1, SREBF2, SREK1IP1, SRSF10, SRSF4,
SSR2, ST6GAL1, STAT1, STAT5A, STAT5B, STK40, STXBP4, STYXL1, SUGP2, SUSD1, TAF15, TAF1D, TAF7, TANK, TAOK3, TARS1, TATDN3, TBC1D22A, TEAD4, TEP1, TET1, TFPI, TGFB1, THOC1, TIAM2,
TM2D1, TMCO1, TMEM156, TMEM192, TMEM245, TMEM248, TMEM267, TMEM41B, TNFRSF10B, TOMM70, TPST2, TRAPPC9, TRIM27, TRIM37, TRIR, TRIT1, TRMT2B, TRRAP, TSEN2, TSLIG1, TTC17, TUBB6, TULP4, TUSC3, TXNDC11,
TXNDC12, TXNRD2, TYK2, UBE2E1, UBE2K, UBR5, UQCRC1, UROS, USP14, USP45, VCL, VIRMA, VMP1, VPS13B, VWA8, WAPL, WARS1, WASL, WDFY1, WDFY3, WDR37, WDR73, WRN, XKR3, XPNPEP3,
XPO1, XPO4, XPO5, XPO6, XPR1, XRCC1, XRRA1, YIF1B, YWHAE, YWHAZ, ZBTB35, ZBTB44, ZC3H14, ZC3HC1, ZEB2, ZFPM2, ZFYVE16, ZNF207, ZNF407, ZNF440, ZNF644, ZNF714, ZNF789, ZSWIM6

Down-regulated or lower (499):
ABCA7, ABCC5, ABHD2, ACAP2, ACBD3, ACBD6, ACOD1, ACSL4, ACTN4, ADAMTSL4, ADCY7, ADGRB3, ADGRE2, AGPS, AHCYL2, AHDC1, AHNAK, AK1, AKAP9, ALG13, ANGPT1, ANKIB1, ANTXR2, APLP2, APOO,
ARHGAP18, ARHGEF12, ARID1B, ARID4B, ASF1B, ASH2L, ASPM, ATAD2B, ATP1B3, ATP2A2, ATP5F1B, ATP6V0A1, BCAS3, BCL2L1, BDP1, BLTP2, BMP2K, BSG, BTBD1, CACUL1, CANX, CAPN2, CAPZB, CAVIN1, CCDC138,
CCND3, CCNY, CCT4, CD46, CD81, CDC123, CDC14A, CDC25C, CDC42BPA, CDC42SE2, CDCA2, CDK13, CDK17, CELF2, CEMIP2, CENPF, CHD1, CHD4, CLCN7, CLIC1, CLIC4, CMBL, CMTM4, COA1, COMMD10,
COPA, COX7A2, CPEB4, CPSF2, CRADD, CREB3L2, CRK, CSE1L, CSTPP1, CTBP2, CTDSPL2, CTNNB1, CTR9, CTSD, CYP20A1, DAPK1, DCAF1, DCAF10, DCAF6, DDOST, DDX17, DENND4A, DENND5A, DGCR2, DHRS7B,
DHX9, DIP2B, DLK1, DNAJA1, DNAJC7, DNAJC9, DPM1, DPY19L1, DRC8, DROSHA, DST, ECT2, EDARADD, EEF2, EIF2AK3, EIF2AK4, EIF2B3, EIF2S3, EIF3H, EIF4G2, EIF4G3, EIF5, ELAPOR2, ELMOD3, EML4,
EPS15, ERI3, EXOC4, EXT1, EYA3, FAM13B, FANCC, FAT1, FBRSL1, FCHSD2, FRS2, FRYL, FUBP1, FXR1, GAB3, GABRG3, GALNT10, GALNT2, GAPDH, GFOD1, GGA3, GGNBP2, GLG1, GLUL, GOLGA4,
GOLM2, GPATCH2L, GPCPD1, GSK3B, GTF2I, GULP1, H2BC11, HACD3, HADHA, HBA2, HBG2, HBS1L, HBZ, HCFC1, HECTD4, HELZ, HIP1, HIVEP1, HLCS, HMGA1, HNRNPA3, HNRNPD, HP1BP3, HSP90AA1, HSP90B1,
HSPA13, HSPA9, HSPD1, HUWE1, HYCC2, IGF2BP1, IGF2R, IL27RA, ILF2, INIP, INPP5B, IQGAP2, ITFG2, ITPR2, JAK2, JARID2, JMJD1C, JPT1, KANSL1, KANSL3, KAT2B, KCMF1, KCNAB2, KDELR1, KHSRP,
KIF11, KIF14, KIF15, KIF1B, KMT2A, KMT2C, KPNB1, KYNU, LAMP2, LARP1, LARP4, LIMS1, LNPEP, LOC112694756, LRP6, LRP8, LTN1, LUC7L, LUC7L3, LUZP1, LYN, MACF1, MAGI3, MAN1A1, MAN1A2,
MAP1B, MAP2K1, MAP3K3, MAP3K5, MAP4, MAP4K4, MAP7D3, MAPK8, MARCHF3, MARCHF6, MCAM, MECR, MED12, MED13, MED13L, MEF2C, MEIS2, MFSD11, MINDY2, MKI67, MKNK1, MLXIP, MOB1B, MRPL13, MTCL2,
MTPN, MYL4, MYO1D, MYO6, NALF1, NAP1L4, NASP, NAV1, NBEAL1, NCAPD2, NCBP1, NCOA3, NCOR2, NEB, NEK1, NELFA, NETO2, NF1, NFAT5, NFATC2IP, NFATC3, NKTR, NOP58, NR2F2, NRDC,
NSD1, NSMAF, NSMCE2, NUSAP1, OSBPL6, OTUD7B, PABPC1, PAPOLG, PAPSS1, PARN, PARPBP, PCBP2, PCED1B, PCGF6, PCSK7, PDE8A, PDIA4, PDIA6, PDLIM5, PGPEP1, PHACTR4, PHF3, PHTF2, PICALM, PIK3R4,
PLEKHA5, PLOD1, PNISR, POLR2B, PPP2R5A, PPP3CA, PPP6R2, PRKAG1, PRKAR2A, PRKCA, PRKCSH, PRKX, PROC, PRPF40A, PRR16, PRRC2C, PSMA1, PSMB1, PSMD5, PSME4, PTP4A2, PTPN12, PTPRC, PUM2, PURB,
QPRT, RAB11FIP1, RAB31, RAB33B, RAI14, RAPGEF2, RASSF3, RBM14-RBM4, RBM15, RBM25, RC3H1, RELN, RHAG, RHBDD2, RICTOR, RNASE1, RNF115, RNF213, ROCK2, RPL12, RPL18, RPL37A, RPL7A, RPS11, RPS15A,
RPS19, RPS20, RPS3, RPS6, RPS6KC1, RPS7, RPSA, RSRP1, RTN3, SACK1A, SAMSN1, SAP130, SCAND3, SCARB1, SCD, SCFD1, SCN9A, SCYL2, SDF4, SEC63, SENP7, SEPTIN11, SERF2, SERINC5, SETD2,
SETD5, SF3A3, SFSWAP, SFXN5, SHPRH, SIN3A, SLC11A2, SLC1A5, SLC25A15, SLC25A21, SLC25A26, SLC2A3, SLC5A3, SLC6A6, SLF2, SLTM, SMAP2, SMARCC1, SMC1A, SMC4, SMCHD1, SMURF1, SMYD3, SNRNP40, SOD2,
SON, SORCS1, SORT1, SP100, SP3, SPAST, SPATS2, SPATS2L, SPOP, SPPL3, SPTBN1, SRP72, SRPK2, SRRM1, SRRM2, SRSF11, SSBP2, SSR1, STAG2, STARD7, STIL, STX5, TACC1, TAF2, TAPBP,
TASOR, TASOR2, TASP1, TBCA, TBCK, TCF25, TCP1, TENT4A, TESK2, TFCP2, TGFBR3, TGOLN2, TIMP1, TMEM117, TMEM131L, TMEM161B, TMEM181, TMEM209, TMEM50A, TMEM50B, TMEM63A, TMPO, TNIK, TNPO2, TNRC6B,
TOMM20, TOP2B, TPI1, TTBK2, TTC7B, TTF2, TTL, TUT4, TYW1, UBA6, UBE2R2, UBE4B, UBL4A, UBP1, UBR4, UIMC1, UPF1, URB1, USP48, USP53, UTP18, UVRAG, VIM, VPS13D, VPS72,
WAC, WASF2, WDR33, WDR44, WDR45B, WDR7, WDR70, WDR82, WNK1, WSB1, WWOX, YAF2, YWHAB, YWHAQ, ZFYVE9, ZNF146, ZNF346, ZNF37A, ZNF496, ZNF638, ZNF710, ZRANB2, ZW10, ZYG11B

Gene list: K562 AURORA A INHIBITOR I 100NM 24H
